# Naïve Wide-Type Pik3Cd Gof GSE134322 1

Organism: Mus musculus
Source: Enrichr library RNAseq Automatic GEO Signatures Mouse
Set type: genes differentially expressed between conditions of a GEO RNA-seq study

Up-regulated or higher (250):
Sp110, Rara, Bcl6, Jak3, Pacsin1, Epsti1, St3gal1, Isg20, Clspn, Mx1, C920009B18Rik, Rnf144a, Ggt1, Ifit3, Hspa12a, Nsg2, Rac2, Tspan9, Celf2, Ildr1, Iigp1, Prag1, Sit1, Tgtp2, Cd52,
Cxcr4, Esyt1, Fcho1, Oas2, Lgals9, Apol7e, Trib1, Pou2af1, Rgs2, Ptpn6, Tnk2, Myh6, Ctsw, Rinl, Wscd2, Gngt2, Cd72, Oas3, Snrpa, Cdh24, Xaf1, H2-T24, Ppp1r18, Phf11b, Ubxn11,
Sh3bp2, Trac, Tnfsf11, Slc16a5, Itgb2, Tesc, Cdkn2d, Hvcn1, Dtx1, Maf, Irgm1, Cmpk2, Gfi1, Itgal, Padi2, Myb, Midn, Psmb10, Scd2, Foxp3, Treml2, Amz2, Camk2b, Treml6, Rnf43,
Abca1, Uba7, Cst7, Dhx58, Ifit1bl1, Dusp5, Abcg3, Or2y7, Myo1f, Cd44, Acap1, Ddit4, Pml, Amigo2, mt-Co2, Ublcp1, Map7, Cd160, Sypl1, Gm10443, Acot2, Usp18, Pced1b, Cd37, Crtam,
Plxnc1, Rhof, Oasl2, Trafd1, Isg15, Thy1, Gbp6, Stat1, Tbc1d16, Il12rb1, Bak1, Ccdc69, Ubash3b, Cd82, Cep15, Psmb9, Sema4a, Irf9, Rgs10, Ncf4, Zmiz1, Gbp10, Gtf2ird1, Zfp36l2, Junb,
Egr1, Ephx1, Irag2, Ly6c1, Rab19, Ripk3, Foxo1, Dusp6, Ahnak, Gng2, Eomes, Sik1, S100a4, Rtp4, Kcnn4, Podnl1, Ppp1r15a, Plekho2, Igfbp4, Nfkbid, Def6, H2-Q6, Myo18a, Irf2bpl, Chn2,
Ampd1, Ifi27l2a, Tagap, Parp10, Ly6a, Xdh, Plcb2, Fam111a, Dusp10, Penk, Prr13, Sla, Ifi213, Acot7, Gsn, Tm6sf1, Rab37, Apobr, Klf4, Ptpn7, Zbtb7b, Dzip1, Sytl2, Ramp1, Sema4f,
Apol9b, Oas1a, Ikzf2, Eya2, Egr2, Endod1, Gm8113, Izumo1r, Tns1, Pycard, Hip1r, Slc66a3, Cebpb, Tnfaip3, Hsd11b1, Tap1, Abi3, Irf7, Panx1, Parp3, mt-Atp8, Zfpm1, Rgs3, Lgals1, Cd5, Hivep3,
Atp2a3, Fmnl3, P2rx7, Gbp2, Trav14d-3-dv8, Igsf23, Sp140, Cd96, Tespa1, Stk39, Art2b, Pglyrp2, Fus, Arhgef10, Flt3l, Gpr183, Rps7-ps3, Rasal1, Zmynd8, Nr4a1, E2f2, Cd6, Bub1, Evi2a, Ggt5,
AW011738, Tsc22d3, Trim13, Il21r, Ntrk3, Rab11fip4, Cd274, Tnfrsf9, Cbx4, Adamts14, Ifit1, Cd69, Phf11c, Setd4, Zbp1, Nkg7, Ucp2, Vasp, Oasl1, Lgals3bp, Spsb1, Gm6311, Ifih1, Lrrc75b

Down-regulated or lower (250):
Bbc3, Map3k5, Atp10a, 1700025G04Rik, Gucy1b1, Osbpl9, Cish, Frmd6, Pank4, Ncln, Naf1, Resf1, Xxylt1, Rhebl1, Adk, Tars2, Thada, Itga6, Phc3, Tnks2, Plpp5, Ndrg1, Tmem64, Pik3cd, Pgm2l1,
D630039A03Rik, Rcn1, Mettl27, Eif4a-ps4, Mafg, Pnpla7, Lfng, Acat2, Fam169b, Cdc42se2, Prss12, Cep97, Ecm1, Dennd5a, Sipa1l1, Mrtfa, Dnajc7, Cmtm6, Slc17a9, Gbp11, Dip2b, Amigo1, Bcl2l11, Pde2a, Epb41,
Tnf, Drc1, Zfp874a, Atn1, Brpf3, Rabgap1l, Trib3, Dhx40, Maml3, Trib2, Cyth3, Pla2g1b, Eno1, Apob, Nxpe3, Usp3, Trat1, Ralgds, Il10ra, Gab3, Dhcr24, Gpr146, Tbc1d4, Gclc, Rabac1,
Wdr45, Slfn2, P4ha1, Reck, Nin, Mxi1, Map6, Stat4, Elovl6, Fbxo17, Trak1, Mprip, Klhdc2, Pgpep1l, Vat1, Slc25a27, Itih5, Vipr1, Wipi2, Pkp4, Tmem71, Slc28a2, Slamf6, Slc30a4, Cdc25b,
Nr1d2, Pim2, Nacc2, Wdtc1, Xkrx, Mbd2, Txnrd1, Siral2, Atp2b1, Arhgef18, Kat2b, Osm, Tax1bp1, Phldb1, Crebl2, Col11a2, Tent5a, Ikzf4, Nop53, Heatr5a, Rasgrp1, Plp2, Tnfrsf18, Slc12a7, Furin,
Sh3bp5, AIM1, Adipor2, Maf1, Sesn1, Rragd, Igf1r, Cables2, Arid5a, Pja1, Rexo2, Nap1l1, Rcan3, Sec24a, Slmap, Rras2, Ctdsp2, Gpr34, Zfp287, Gprc5b, Mturn, Atg2a, Gm8369, Mif4gd, Bcl2,
Kif3a, Zfp874b, Atp1a1, Ip6k1, Ncoa3, Tecpr1, Xrn2, Patj, Mtmr3, Aqp3, Txk, Mtss1, Fnip1, Thra, Dst, Ube2h, Mov10, Ifngr1, Elovl5, Nsd3, Shf, Sgpp1, Cdk6, S1pr1, Smurf1,
Tec, Gm5511, Dag1, Id2, Lzts2, Tnfrsf26, Aven, Ms4a4b, Usp28, Alb, Traf1, Adamtsl4, Tgif1, Usp22, Ahcyl2, Atp6v1d, Cbx7, Twf2, Aldh18a1, Arhgap12, Sh3bp1, Mbnl3, Tprg1l, Hdac5, Myo6,
Tle1, Ttyh3, Kdm3a, Ovgp1, Crim1, Herpud1, Snap23, Slfn1, Jaml, Inpp5a, Tnfsf8, Gpat4, Sft2d2, Slc28a2b, Atp1b1, Gucy1a1, Arrb1, Nt5e, Irs2, Prxl2c, Mcl1, Slc39a4, Lratd2, S1pr4, Pik3r5,
Lta, Cmtm4, Gm45234, Myc, Atg16l2, Il4ra, Etfbkmt, Cmah, Suco, Ms4a6b, Erdr1x, Lyst, Nabp1, Wdr82, Jak2, Phf13, Tob1, Adpgk, Il17ra, Socs2, Slc22a5, Gpi1, Saraf, Pim1, 4930453N24Rik

Study: GSE134322
